APOBEC3B
Homo sapiens, Harmonizome dataset CM4AI KOLF21J CRISPRi Gene Perturbation Atlas

apolipoprotein B mRNA editing enzyme, catalytic polypeptide-like 3B. This gene is a member of the cytidine deaminase gene family. It is one of seven related genes or pseudogenes found in a cluster, thought to result from gene duplication, on chromosome 22. Members of the cluster encode proteins that are structurally and functionally related to the C to U RNA-editing cytidine deaminase APOBEC1. It is thought that the proteins may be RNA editing enzymes and have roles in growth or cell cycle control. A hybrid gene results from the deletion of approximately 29.5 kb of sequence between this gene, APOBEC3B, and the adjacent gene APOBEC3A. The breakpoints of the deletion are within the two genes, so the deletion allele is predicted to have the promoter and coding region of APOBEC3A, but the 3' UTR of APOBEC3B. Two transcript variants encoding different isoforms have been found for this gene. [provided by RefSeq, Jul 2012] (NCBI Entrez Gene Database, 9582)

Set type: gene perturbation
Association: gene-gene perturbation associations by differential expression of gene A following perturbation of gene B
Measurement: gene expression by RNA-seq

Increased expression (244):
PGAM4 CXCL13 IK FRK NAT16 ARR3 C1QL3 IL5RA PLS1 NOX3 ANKRD55 AMH GLRB FGF22 ZNF404 NTF4 PCDHA11 PLEKHA2 HSPB2 TAFA3 LY6L MEP1B LMX1B PLGLB1 AMBP
FAM43B IGFBP7 CHRNB4 BAIAP3 ZEB2 WDR87 KLHL32 AKR7L AKAP14 NYAP2 NDRG1 TPBGL SIX1 NAPSA C7orf25 UPK3A TCAF2 MYBPHL ZNF492 SLC26A4 OR10A2 OLIG1 RPP38 ASB17 RSPO3
NEU4 SSTR5 CIITA ASPA C19orf67 KCNRG C6orf58 ARHGAP36 PAX2 NANOS3 MILR1 RUNDC3A CASP4 DDN SLC25A45 C1orf198 CES5A KCNJ4 PAX9 COA1 CTXND1 BGN ZAR1 FMOD APOBEC3D
ABCC11 TMPRSS3 IQCF1 WDR64 CCDC194 ASB4 OTOF HAO2 CES4A SMIM31 GSG1L2 CPHXL TEX46 CFAP206 DIPK1C MATCAP2 SKIC3 PLAAT4 COQ8B MAGIX GATA3 HSPB6 NHLRC1 ANXA10 IRF8
PRB4 REG4 SLC35D3 SPDYE6 FRMD7 FPR1 PIWIL1 LENG9 OPN4 SLC22A8 PRDM7 LAMTOR4 HNF1A PRG4 NPIPB7 ARFIP2 FAM131C DDTL SAMD11 ARHGDIB FHL5 PRAM1 RETNLB MAP3K19 WFDC6
GOLGA6A CPA3 FAM209A BAHCC1 BCO1 ISL2 NRIP2 KLHL1 CSTA NOG FZD1 HSPB9 GNG8 OR3A1 ZFP69B KRT14 PMP2 TFAP2A LRRC43 ZNF132 ZNF274 ITGB6 CSF1R LDLRAD1 IGIP
SERPINB3 CXorf58 SFTA2 SLC17A2 GOLGA8R CCDC178 GCNT3 CYTH2 CD28 CD24 ARL13A ANKRD53 NT5DC4 GDPD3 SIGLEC15 SYNGR4 PRSS33 GPR62 ADGRD1 NCR3 SIDT1 ADGB ZNF32 BTBD16 ADAMTS18
ZC2HC1B ASCL2 POPDC2 PRCD CNTN2 OR51I2 RP1 CDCP2 NMUR1 MAS1 SFTPB F2 PRSS36 CCDC38 SOWAHB ZNF345 SPINK14 TRIM42 ATOH8 ACOT12 MYO1G SHISA3 IFI16 BPIFC MT1M
CYP3A43 CACNA2D4 GCM2 CHRM1 PPEF2 SP100 SDSL LST1 GPRC5D GABARAPL2 NXPH3 PFN2 S1PR2 RPL36AL PFDN4 TMEM37 SMIM15 TSSK3 FLYWCH1 NDUFAF8 LAMTOR5 PRKD3 ZRANB2 SRXN1 RPL11
CROT CCDC74B NCOA6 GEMIN2 STARD13 MYOCD CLDN6 GMNN C19orf44 SNAPIN RBBP5 C17orf58 TMEM237 SELENOW MSANTD2 CDK2AP2 KCTD17 PRDX4 HEATR3

Decreased expression (145):
CLDN15 USP35 CCDC172 CASK RHPN1 PTEN DCX EFNA3 COL28A1 KCNIP2 ZNF438 LCMT2 GHDC MYO3B ANKRD6 ZNF853 USP20 ATF6 DPYSL4 TMEM63B WDR24 DSCAM SMIM10L2B VPS11 ERAP1
LNP1 SH3PXD2B TMEM18 ZNF527 ETHE1 BMAL2 CRIPTO3 TMEM35B RAB5C GDF5 CSTF2 WNT9A ALOX12 PALM2AKAP2 MLPH DNMBP UTP11 ZNF354B NIPA1 PLK4 CDC42EP1 ZNF322 CNKSR3 CASP3 CCNP
SERF1B GJB3 ARSI CA7 LIPT2-AS1 RTL5 CYB561D1 SPAM1 BST1 PTPRQ IMPG2 SLC38A12 PCDHGA9 ISM2 TMPRSS11E HRH1 SLC5A9 MYOCOS DNAAF8 MINAR2 SLC46A2 RNF187 DGAT2L6 ZNF804B AKNAD1
SLC7A9 HCRT HSD17B13 ACOX2 DKK2 IL32 RPA4 CNGB3 MLIP GLB1L2 ART4 CYP26A1 DLEC1 BHLHA15 KANK1 ATG4A TTC29 PLA2G2C ZNF841 RNLS ZNF296 POLR2C RHOBTB3 CHD4 CEP112
USF2 RNF207 PARP4 LEMD2 OSTF1 TSPAN18 AK5 MRPL34 HSD11B1L SLIT1 FASTKD3 TRAPPC11 ZNF138 MRPS27 PPARG GUF1 MTHFSD LEMD3 RNF169 MAN1B1 PFKFB3 NFYC RPP40 ASIC2 ZFPM2
YAP1 ASCC3 SCAF8 CENPC LAMTOR3 STXBP3 SPIDR RAVER2 SPINT1 GORASP1 CPNE9 ENTPD6 GNA14 NCOA7 APOBEC3B CSPP1 ARHGAP9 TWIST2 MUC4 ABCB5
